Gene set: ULK2 knockdown 96h A375
Species: Homo sapiens
Database: Enrichr library L1000 Kinase and GPCR Perturbations
Set type: genes differentially expressed after knockdown, knockout, mutation or overexpression of the named gene
Resource: https://clue.io/

Up-regulated or higher (300):
C3orf36, ZNF764, GNA12, PNMA2, ELOA2, GAD1, SIGLEC8, YBX3, BORCS8, ZNF146, IFNA16, RBMS2, LOC100127886, HGC6.3, GPATCH4, FAM193A, PRDM10, IBTK, PPARA, ARHGAP24, ZFAND3, LOC646934, MCF2, ARRB1, REPS1,
PRND, SOX1, SPICE1, SLC35E2B, MBL1P, POU4F1, B4GALT6, LOC100134713, DCC, HOXD9, SPTLC3, RAD51B, KRTAP9-9, LOC92249, AARSD1, SETD4, BTN3A2, NPVF, ZCWPW1, KLHL1, ZMYM2, RNGTT, LOC100294145, CRISP1, FKBP4,
DDX49, MBOAT7, PHF14, WDR45B, OR7C1, ANP32A-IT1, NRP1, EFNB1, ASIC3, GART, BRD7P3, CHRNA10, PPIB, STEAP1, PDE12, RARS2, LAMA1, HRH4, HRC, CATSPERB, HTRA2, CHAT, MIP, FAM13C, IFT27,
NOX3, MSH2, LPA, DPY19L4, PSMB1, RASAL2, ZKSCAN8, LOC100287483, CTAGE1, ZNF471, RPL35A, MRM1, TMEM156, DDX42, MIS12, MLH3, CDC14B, CSNK1A1, XRCC6, FMO5, PRR3, NGRN, MTHFR, GSTO1, DPH5,
C5AR2, AOC4P, PITX2, PSORS1C1, CCDC70, GCNT4, EIF3J, XPNPEP3, ZKSCAN1, ZNF80, RAPSN, HSF2BP, GNL3LP1, TRIM15, FBXL18, SGCA, KATNIP, UFL1, CEP290, TIGD6, SEMA4G, EXD3, SNTB2, SCAF4, SLC25A30,
RLN1, TBX1, COX6A2, LINC01963, CFAP44, SPHK2, HAX1, C22orf46P, LINC00837, GPR4, PPWD1, URB1, DCHS1, SDC1, SLC35A3, CUL4A, SUGP1, VDAC3, NOL10, PCDHA2, ACSM1, GPX5, IL12B, PACS1, SCN11A,
TRMT44, KCNK13, GLUD2, FN3K, GPR37, H2BC10, LYRM9, OTUD7B, LOC100505960, AKAP4, PCDHB17P, HERC4, IMPG1, GRM7, E2F3, BFSP1, ZMYM6, PHAF1, UBE3A, OLIG2, STAM2, TTI2, PPP4R4, IFNA6, DONSON,
DDX43, RAPGEF2, AKAP13, LSM2, OR7E87P, ADRA1D, SYCP2, THAP9, RIF1, CD209, DLGAP1, CANT1, SOCS6, CYSLTR1, SATB2, NPHP1, KISS1, MLNR, ABCB11, SRD5A2, NHERF2, EPS15L1, POLL, MRPS11, TSEN2,
TRMT9B, ATP4B, TEX41, BAIAP2L2, ORC2, VENTXP1, TCAP, ZNF133, C8ORF60, KRT12, RPL7, GTF2F2, NRDE2, PAH, SLC25A31, GIT2, PLA2G10, SSTR3, MMP12, NEUROG3, CD244, FABP3, LECT2, FBXW2, HABP4,
PSG11, NFASC, DRD4, MYH15, SLC29A2, TRABD, PCDH8, EID1, MYO15B, ATPAF2, LAMA4, PCID2, SPEF1, LLPH, TNPO2, PMS1, RPL3L, CTSE, NPHS1, RIN3, ECPAS, DNAAF5, FBXW4P1, LRRC37BP1, PAPOLB,
DDX60, TNNT3, CALD1, SPATA31C2, NPR3, UST, SLC17A1, PTPN11, FTSJ3, SOX4, NDE1, EWSR1, SYCP1, TJP1, CEP152, MEGF8, COL19A1, ZBTB1, EVI2A, GRPR, TBL1Y, ATXN3L, MUC7, OR1A1, IFNA2,
MSH3, AFDN, LRRC1, FAM224A, C9ORF38, HLA-DRB4, SYT5, GATA4, ZMAT5, TCF20, FBXO24, ELOVL5, TLL2, KCNJ4, PON1, AP1G1, SEC24B, GARNL3, MTNR1A, SEC14L5, TMOD2, LINC00474, SMPDL3B, POU3F1, FAM182B

Down-regulated or lower (300):
IL1RAPL2, ZNF507, ROS1, CACNG4, DLX4, ONECUT1, ZBTB18, N4BP2L1, NDRG3, PIGZ, RBM4B, FLCN, RENBP, KLHL18, TTR, IL18R1, KCTD2, RRAD, PAK1, PLA2G4A, OR6A2, LOC399491, RAB4B, UNKL, NBEA,
USP21, ASAP3, BCL9, MYOZ3, FRAT1, HACL2, AHDC1, NAA80, FOXJ1, FUT3, EBI3, NTHL1, CIB2, HTR1D, CLIP3, FRS3, RIMS3, UBE2G1, ESRRA, SETBP1, PI4KB, ADA2, RPS15A, YBX2, SLC22A14,
CD4, GABARAPL3, SETD2, AKR7A3, FIP1L1, ARMC8, LYPLA2P1, EBAG9, GRIP2, TLR3, CCDC85B, IRAK4, KLF5, A4GNT, RABIF, AMBP, UMPS, PHF20L1, SAP130, SART3, MVK, SH2B1, CREBL2, PHEX, CDC27,
ABI2, FZR1, SLC12A3, GPD1, ZNF654, SASH1, SLC45A2, PROZ, CACNB3, CERS2, PRPS1L1, RMND5B, CCT5, CCDC86, PLA2G6, XPO7, H2BC13, SLC38A12, PRKACG, GLA, OGFOD2, KIF5C, MAPRE3, OTULINL, GCGR,
ZPBP, LDLRAD4, RFPL3, BCORL1, ZNF557, TMEM131, SLIT1, GON4L, FABP4, GPN3, DNM2, ID2, NOS3, NUDT2, ZSWIM8, SNAP25, NAA11, SLC5A4, BCKDHA, ATF6B, SMPD1, CCNL2, ZFTA, ZC3H12A, OSMR,
GNPAT, EVPL, PHTF2, CNTNAP1, NFKB2, FCGRT, LRRC61, AMMECR1, ZNF862, B3GNT4, PNLIPRP1, TP53BP2, VAMP5, RRM2, ELOVL4, HDAC4, UBE2B, FMO1, MARCHF2, KLK7, MRPL35, BEGAIN, TNK1, MOSPD3, LGALSL,
ZP2, DDX3X, KCNK7, MKS1, MAP1A, IGF1R, HFE, TNFRSF25, CBLN1, RGCC, SYT13, PPM1B, SLC5A5, PLP2, SPTBN4, DDC, YIPF1, MYNN, RBM10, LMO1, C1orf35, PIAS1, CASR, SMG6, LARGE1,
GPI, PCGF1, PMM2, SUOX, VRK3, FURIN, EXOC7, NPC1L1, RPL13P5, PRR14L, ACR, KIF5A, CLASP1, DAB2, IP6K1, CETN1, HTR6, FMO6P, CCSER2, CHD4, GPR52, MAX, N4BP2L2-IT2, OR2S2, FBP1,
RHPN1-AS1, RBM5, SLC4A1, INCENP, OR1D2, PFKFB4, MAP4K2, ZNF142, WWOX, KCNIP2, SPSB3, LTB4R, CCN3, COQ3, LRRC31, PART1, ALS2CL, TSPO2, ADPRH, ARPIN, SLC5A2, NCOA3, DNAJC4, SINHCAF, LOC441601,
PHLPP2, JCHAIN, ELAC2, NPAT, MPO, ABCA4, PIGC, PRDM2, UBQLN3, KREMEN2, RABL3, PHF2, OTUB1, RPS14, PADI3, MTARC2, PPP2R2D, GLE1, GPR137, MAP3K6, CLSTN1, PIKFYVE, USP29, CNNM3, H1-10,
UBE2D2, SLC22A17, CYTH1, MEGF9, DLK2, GMCL1, GSK3A, CCR5, TAS2R13, CLDN14, DGKA, RECQL4, CTF1, ABCC6, AIPL1, ADAM15, ING4, DRG2, ZKSCAN3, A2M, BEAN1, TAOK2, PIN4, SNCG, USP5,
PLK3, MED13L, GNB5, MCF2L, GRIK3, KRT37, KHNYN, PLA2G3, KRTAP5-9, ZNF324, BAD, PHLDB1, FHOD1, NAGPA, PPP2R5B, CATSPERZ, CNOT1, ATP2A2, ANKRD49, MAS1, PKP3, ADTRP, RASAL1, MMP24, LTC4S
